LJP005 SKBR3 3H-TGX-221-3.33
Homo sapiens, Enrichr library LINCS L1000 Chem Pert

Set type: genes differentially expressed after treatment with a drug or compound
Resource: https://clue.io/

Up-regulated or higher (41):
SERPINA1, CSTA, PENK, BHLHE41, PRSS21, CHI3L1, CHST15, CYBA, KLK6, MSLN, RHOBTB3, IGFBP5, SATB1, CD24, CRIP1, TIMP1, EPHB2, APOE, TMT1A, SEL1L3, LYZ, LMO2, BASP1, EDN3, ZBED2,
STAR, SERPINB1, SLCO3A1, SCG2, CLU, FKBP5, MMP9, UCP2, IDH2, MUC16, PCK1, GUSBP3, ADAMDEC1, IGFBP2, DCUN1D4, PSAP

Down-regulated or lower (23):
AGR2, AQP3, ASPN, BCHE, CBR3, CREB1, EPCAM, HPGD, KRT14, KRT17, KRT5, MBP, MFAP2, MSMB, PDHX, PIP, PLS3, PRKAR1A, REEP5, RUNX3, SCUBE2, SFN, SPINT2
